Organism: Homo sapiens
Source: CM4AI KOLF21J CRISPRi Gene Perturbation Atlas, Harmonizome

Up-regulated genes (251):
AQP5, SAXO3, HOGA1, HM13, MS4A12, PCDHAC2, TMEM86A, STING1, RNF112, ENTPD8, SCRT1, CDH15, HSPA8, DDX49, KCNA1, PRAP1, SPMIP4, WNT9B, TSPYL2, PNMA6F, NLRP10, UBXN10, KNCN, MYOM3, ABCB11,
MLN, FAM209B, POT1, CYP2F1, CNOT9, ACP7, BLNK, GORASP2, FCAR, CSMD1, HAS1, SIX1, PKD2L1, FPR3, GNG13, PCDHA6, BKGD, TMPRSS12, SYBU, S100A14, TAPBPL, BBS5, CXCR5, IL15RA, UROC1,
FOXD4, SV2C, ASCL1, SLC22A13, SCFD2, COX8C, CARMIL3, LRRC61, ARID2, SYF2, SPATA31C1, CBLN1, BMP3, BSPH1, PLCL1, UQCRHL, PRSS22, DYNLT5, ACY1, EFCC1, C11orf96, TEKT5, GRM2, DRGX, CYP2A13,
GALR3, COG3, TXNDC2, GRB10, PDXDC1, ARF4, NDUFAF2, SSTR1, AOC1, CTXN2, RPL27A, BTNL2, RPL3L, C1orf167, UPK1A, STYXL2, SCAMP2, SLC49A3, PLK5, MX2, TMEM45B, NPW, SIGLEC16, BIN2, GDF9,
ELF4, MGAM, GAD1, KATNA1, SLC22A11, SERF2, NANOGNB, KCNE2, MANSC4, STEAP4, NOX4, MXRA5, SPTBN5, ZRANB3, CTF1, BARX1, PRSS41, CASS4, GJA3, SF3A3, HEY1, TMEM218, SEC23IP, ZBTB3, C10orf67,
DQX1, TDRD10, DUXB, C2CD4B, MAMLD1, TREX2, B3GNT3, LYST, ZMYND12, QRSL1, INPP5F, TNC, REN, MGARP, FES, TTC9B, ODAD4, RAMACL, RSPH10B2, ABTB1, RAD9B, GMNC, FBP2, CHTF8, TIGIT,
RHBDD1, TMEM184A, HSPB8, TNFRSF14, GSTM2, KIAA2012, SP6, TGM4, IL40, AP3D1, RETN, P2RX7, C1orf116, C1orf53, MOAP1, GPS1, NPY, TNFRSF13B, GLOD5, VCX, UBA7, CCDC178, ALKAL1, PNOC, RBM28,
DNAAF6, RASSF5, ERN2, OGA, PCDHGA3, CACNB3, HPS5, S100B, CFAP54, NACAD, BLVRA, ADGRB2, C4orf50, BFSP2, MAGED4B, ADAMTS15, MEIKIN, SPP1, ADRB2, KLHL34, TTF1, GGN, GSDMA, DTYMK, STRN4,
ADGRG2, HABP2, PHOX2A, FBLN7, EXOC3L1, P2RY8, SRMS, TMEM253, COPB2, RAB44, ZNF181, KLHL10, TMEM225B, ADAM8, SLC7A5, TTLL10, HCRT, LYPD1, PIP, MYOT, GRHL3, FAM135B, LRP8, SGCG, CSAG3,
APOA5, NPFFR1, UBE4A, QTRT1, ADAT3, LOXL4, FAM209A, TMOD1, TAFA3, GJA5, FRZB, NLRC5, CCDC68, PDE6A, H2BC13, TEX48, C17orf107, CFAP276, FOXRED2, ERICH4, SERPINB4, SLC22A7, DDHD1, EXOG, MITF,
RPS16

Silenced gene: SAR1A
